PIP5K1C
Homo sapiens, Harmonizome dataset LINCS L1000 CMAP CRISPR Knockout Consensus Signatures

phosphatidylinositol-4-phosphate 5-kinase, type I, gamma. This locus encodes a type I phosphatidylinositol 4-phosphate 5-kinase. The encoded protein catalyzes phosphorylation of phosphatidylinositol 4-phosphate, producing phosphatidylinositol 4,5-bisphosphate. This enzyme is found at synapses and has been found to play roles in endocytosis and cell migration. Mutations at this locus have been associated with lethal congenital contractural syndrome. Alternatively spliced transcript variants encoding different isoforms have been described.[provided by RefSeq, Sep 2010] (NCBI Entrez Gene Database, 23396)

Link: https://ncbi.nlm.nih.gov/gene/23396
Set type: gene perturbation
Association: gene-gene associations by differential expression of gene A following perturbation of gene B
Measurement: gene expression by L1000 assay

Increased expression (250):
PCNA, SCGB2A2, CKS2, ADIRF, LYZ, ZBTB18, IGFBP5, GNG11, CXCL9, E2F2, BANK1, NUSAP1, DEGS1, TXNDC9, G0S2, FHL1, NELL2, RRM2, VEGFA, CYP1B1, LTF, CFD, NVL, TFPI2, TNC,
PLAAT4, PRKAR2B, PRPF4, CXCL13, TNFSF13B, PCLO, DDX10, MEF2C, CAV1, JAG1, H1-2, GJA1, H2AC6, MAD2L1, SLC30A1, ABCC4, MYBL1, COL6A3, ARHGAP29, RLIG1, KRT7, SPINT2, HHEX, VIM, BIRC2,
MRPL57, PARM1, CCNE2, AMIGO2, CCL19, NEK2, TBC1D9, S100P, PAK1IP1, GZMK, VCAM1, ARG2, CSTA, MMP9, CENPU, LY75, IL7R, TMEM106B, SCGB1D2, CTBP2, THY1, HSPH1, CCNB1, SVIL, ZNF124,
ALG5, ALOX5, FXYD2, JCHAIN, DUSP5, DNAJB4, PIP, ENPP1, ARHGAP6, CKAP2, ZNF532, GSPT2, LST1, FST, MOK, EFHD1, NPY1R, GINS1, DEPTOR, PFDN4, CHRDL1, TBC1D4, CTNNAL1, HMGB2, TOR3A,
CD200, RCBTB2, HOXC6, SCN3A, STEAP1, PLN, KMO, SNRPG, CEP15, PDGFC, CXCL12, MMD, RFC3, EEF1E1, DSTN, HAUS3, KRT81, CSGALNACT1, VRK1, SERPINE2, XIC, PPBP, TTC19, RACGAP1, CDC7,
ITGB3BP, SNRPB2, DCLK1, LIPT1, UGCG, ACTA1, EVI2A, MICU2, PLAU, UAP1, INTS6, NAT1, CYRIA, RGS10, RFC4, KCNJ16, KRT23, TMEM158, LTB, NTRK2, ADAM9, CENPE, AHSP, HELLS, LYPLA1,
TMA16, NSL1, RFC5, FBXO28, HMGN4, EPCAM, GPN3, ZSCAN18, PIM2, BMP2K, ZFAND1, PPP1R1A, SLC3A1, PAPOLG, KIF14, TOB1, TPRKB, RAP2A, SAP30, SIGLEC15, CCK, AIMP1, PAQR3, MCAM, SCUBE2,
CDK14, WDR3, RPS27L, NKX3-1, ITGB3, CRLF3, SMURF2, CDK13, ASAH1, NUDT11, BIRC3, DSCC1, FCGR2B, MLF1, RLN2, NQO2, ZMYM2, RBM47, METTL18, OSBPL8, AKAP12, FGFR2, ERLIN2, ECT2, TMEM38B,
TRMT1L, CTSK, CXCL14, PF4, ARMCX2, PLIN2, AKR7A3, THAP1, GUCY2C, TAF1A, TUBB2A, ADCY9, GRK5, THBD, GPNMB, MYH2, STEAP3, ZWINT, PARK7, COXFA4, PRKCI, RAB13, DPYSL2, AIRIM, POU5F1B,
OPN3, CENPF, SNAPC1, BICC1, MPHOSPH6, THAP9-AS1, LRP8, MSANTD2, TEX30, MFHAS1, OSTM1, RCAN1, PTK2, TBC1D31, CD86, COMP, TSHR, WDR47, WSB1, C1GALT1, RPA3, MCM6, BRCA1, CDC20, H1-0

Decreased expression (250):
OXA1L, MGLL, RHOBTB3, IFITM3, LGALS3BP, TM4SF1, PDZD2, ZIC1, GNAS, HIGD2A, PODXL, SLPI, IFI44L, WLS, SPON1, MECOM, SPINK1, HPGD, GPC3, COL9A3, ARID4A, FPGS, STK10, MYO6, GRIA2,
CYP4B1, COL4A5, MEIS1, SLC26A2, GSTA1, TNFSF10, OXTR, MPZL2, DCHS1, SNAP25, CRABP2, LPIN1, CLTB, TCTA, SELENOP, IFITM2, PLA2G2A, ABCG1, RNASE1, RNPS1, MVP, CD164, ODAM, TENT5A, IQGAP2,
ABLIM1, TTR, PLEKHB1, KLK11, STMN2, S100B, GABRP, MX1, PLLP, PLAT, AK1, SPRY1, LYPD1, PRAME, USP18, FZD2, VSIG4, CD34, PI3, SST, TDO2, NFKBIA, CD14, ATP6AP1, SCG5,
PCSK1, EGFL6, FBLN5, MEOX2, ADIPOR2, ALDH3B2, AUTS2, ATP6V0E2, NRCAM, SORL1, MUC16, SERPINB5, ATP9A, ST3GAL5, MSX1, PLCE1, OAS1, IFIT1, MS4A4A, SOX11, ACSL5, LAMA2, PPP2R2B, L1CAM, HOXB7,
ALOX5AP, OAS3, DDX41, MBL2, FGG, TRAF3IP2, TRIM29, AMDHD2, LCP1, UBE2L6, EMX2, MGAT4B, LGALS13, SERPINA3, ME1, TNFRSF1A, DUSP2, LAMA3, RNF130, SOWAHC, KLF6, OAS2, FOLR1, BST2, MFAP2,
CLEC2B, KDELR3, PLP1, EPHB3, RNASET2, SPP1, FOXD1, PMP2, EEIG1, MSL1, TSPAN8, PCCB, CNTN1, LASP1, MOXD1, PON3, MMP10, QPRT, P2RX4, TP53I3, ASCL1, AGT, SLIT2, FOSL2, SPRY4,
NCOR2, MIA, CPM, FXYD6, EMP2, MAP7, HSPA2, AHNAK2, SCGB2A1, SPATS2L, REEP1, MBOAT7, CFI, MSLN, PSMB5, NDRG4, FGFBP1, CD59, SEC61A1, PUF60, ARFIP2, SEZ6L2, YIPF5, RELA, LSS,
PROM1, TMEM45A, TMED10, OLFML2A, RPS6KA2, IGFBP2, MATN2, CYP27A1, FMO2, RPS6KA3, RGCC, ACTB, AGR2, MTUS1, NDUFAF3, FXYD5, ADGRL3, PSMD10, GAB2, ABCA8, CDH2, GASK1B, CAPNS1, GPM6A, CLCA4,
FBN2, EIF4H, TRIM44, STUB1, GSTA4, LGALS9, MEN1, IFI6, DENND2A, TCN1, MX2, STXBP6, ATP8A1, GLUL, MPPED2, HOXB6, MGAT4A, KLK5, KCNAB2, ABCB1, FGA, POLDIP2, ADH1C, TNIP1, SERPINB2,
ZSCAN31, TBC1D9B, IFI44, PDCD6IP, MEIS2, RARA, ARPC1B, TMEM14A, ITIH2, ALAS1, LAMB3, C4BPB, SERPINB3, C4BPA, SERPINA5, HERC6, NYNRIN, TARBP1, HMOX1, CLIP2, SPINK5, RBMS1, PEG3, IRAK1, BCHE
